CB-48-WM43_0.1uM
Homo sapiens, Harmonizome dataset NIBR DRUG-seq U2OS MoA Box Gene Expression Profiles

Dose=0.1uM, Quipazine, 5-HT3 receptor agonist selective against 5-HT1B targeting HTR3B, HTR3C, HTR3D, HTR3E (Novartis, 5011)

Link: https://pubchem.ncbi.nlm.nih.gov/compound/5011
Set type: drug perturbation
Association: gene-drug perturbation associations by differential expression of gene following drug perturbation
Measurement: gene expression by RNA-seq

Increased expression (13):
UTS2B, LGALS3BP, CALU, RPS15A, RACK1, APRT, RPL11, FAU, PSMB3, CSNK2B, RPS15, CDC20, INPP5A

Decreased expression (7):
MAP3K13 DHRS2 ARFGAP3 CD164 TXNDC5 CMBL COL6A1
